# deferasirox homo sapiens gpl570 gds3558 chdir (part 2 of 2)

Organism: Homo sapiens
Source: Enrichr library Drug Perturbations from GEO 2014
Set type: genes differentially expressed after treatment with a drug or compound
Resource: http://www.ncbi.nlm.nih.gov/geo/

Up-regulated or higher, continued:
UBAP2, UBAP2L, UBE2E3, UBE2G1, UBE2G2, UBE2J2, UBE2K, UBE2L3, UBE2N, UBE2S, UBE2V2, UBL4A, UBL5, UBP1, UBR3, UCHL3, UCHL5, UCK2, UFC1, UFD1, UGCG, UHMK1, UHRF1, UMPS, UNG,
UPF3B, UQCC2, UQCR10, UQCR11, UQCRC1, UQCRFS1, UQCRQ, URB1, URI1, UROD, USP10, USP48, USP7, UTP11, UTP14A, UTP15, UTP18, UTP23, UTP3, UTP4, UTP6, VAMP8, VARS1, VBP1, VCP,
VDAC1, VDAC3, VKORC1L1, VMA21, VPS26A, VPS29, VWDE, W26593, WDR12, WDR3, WDR36, WDR4, WDR74, WDR75, WDR77, WDR82, WRNIP1, WT1, WTAP, XPO5, XPO7, XRCC5, XRCC6, YBX1, YBX3,
YDJC, YRDC, YTHDF1, YTHDF2, YWHAB, YWHAE, YWHAG, YWHAQ, YY1, ZBED10P, ZBTB35, ZC3H15, ZC3HC1, ZMPSTE24, ZMYND19, ZNF146, ZNF207, ZNF280A, ZNF281, ZNF326, ZNF512, ZNF593, ZNF639, ZNF706, ZNF713,
ZNF770, ZNG1A, ZNHIT6, ZNRD2, ZRANB2, ZYG11A

Down-regulated or lower (1449):
216342_X_AT, 217256_X_AT, 221419_S_AT, 221798_X_AT, 225640_AT, 235716_AT, AA042983, AA195485, AA343057, AARS1, ABCA8, ABCB1, ABCB4, ABCB7, ABCC4, ABHD2, ABHD3, ABHD5, ABI1, ABRACL, ABRAXAS1, ACADVL, ACAT2, ACBD3, ACRBP,
ACSL1, ACSL3, ACSM3, ACSS2, ACTB, ACTG1, ACTMAP, ACTR10, ACTR1B, ACTR3, ACVR1, ACVR1B, ACVR2B, ADAM10, ADAM17, ADAM9, ADAMTSL4, AF131777, AFDN, AFF4, AFTPH, AGFG1, AGO2, AHCYL1, AI003508,
AI355441, AI580142, AI827550, AIDA, AKAP11, AKAP12, AKAP17A, ALDH1A2, ALDH2, ALDOA, ALDOC, ANAPC16, ANK3, ANKHD1-EIF4EBP3, ANKMY2, ANKRD10, ANKRD12, ANKRD13A, ANKRD28, ANKRD37, ANP32B, ANTXR2, ANXA1, ANXA11, ANXA3,
ANXA5, AP2B1, APLP2, ARCN1, AREG, ARF1, ARF4, ARFGAP3, ARG2, ARHGAP18, ARHGAP25, ARHGAP6, ARHGEF2, ARID3B, ARL5B, ARL6IP6, ARL8B, ARLN, ARMCX3, ARMCX6, ARPC1B, ARPC2, ARPC5, ARRDC4, ASAP1,
ASH2L, ATAD2, ATF3, ATF4, ATG12, ATP2A2, ATP2A3, ATP6AP1, ATP6V1B2, ATP6V1D, ATP6V1E1, ATP6V1H, AU155361, AV756026, AVL9, AW084125, AW271106, AW292830, AW665538, AXL, B3GNT2, B4GALT1, BACH1, BAG6, BAIAP2L1,
BBIP1, BBLN, BBX, BCAN, BCAT1, BCL2L1, BCL2L13, BE326919, BET1, BEX2, BF970431, BG231712, BG776483, BHLHE40, BIRC2, BKGD, BLOC1S5, BLOC1S6, BLTP1, BLTP3A, BMX, BNIP3, BNIP3L, BRD4, BRD8,
BROX, BSDC1, BTF3, BTG1, BTG2, BUD31, C11orf21, C11orf96, C21orf91, C3, C6orf62, C6orf89, CALB1, CALCOCO1, CALCOCO2, CALU, CAMLG, CAMTA1, CANX, CAP1, CAPN2, CARS1, CASP9, CBL, CBLB,
CBS, CBX4, CBX5, CCAR1, CCDC22, CCDC28A, CCDC50, CCDC71L, CCDC74B, CCNB1IP1, CCND1, CCNDBP1, CCNG1, CCNG2, CCNI, CCNL2, CCNY, CCPG1, CD3D, CD44, CD46, CD52, CD53, CD55, CD69,
CD9, CD99, CDC25C, CDC45, CDC6, CDCP1, CDK17, CDK19, CDK7, CDKN1A, CDKN1C, CDT1, CEBPB, CEBPG, CELF2, CENPH, CENPU, CEP152, CEP44, CEP57, CFAP95, CFH, CFHR1, CFLAR, CGGBP1,
CHAC1, CHCHD2, CHD2, CHD9, CHIC2, CHMP3, CHMP5, CHP1, CHSY1, CHTOP, CHURC1, CITED2, CKS1B, CLCN3, CLDN12, CLDND1, CLEC2B, CLIC1, CLIC4, CLIP2, CLK3, CLTC, CMIP, CNIH1, CNIH4,
CNOT1, CNOT10, CNOT2, COL18A1, COMMD7, COMT, COP1, COPA, COPB1, COPB2, COPE, COQ5, CORO1B, CORO1C, COX7A2, COX7A2L, CPEB4, CPED1, CPOX, CPPED1, CR1L, CRBN, CREB3L2, CREBRF, CREM,
CRKL, CRNDE, CRY1, CSNK1A1, CSNK2A2, CSRNP1, CSTB, CTBS, CTDSP2, CTH, CTNNA1, CTNNAL1, CTSB, CTSH, CTTN, CUL4B, CUTALP, CXCL8, CYFIP1, CYP51A1, CYSTM1, DAP, DAP3, DARS1, DAZAP2,
DCAF10, DCAF6, DCP1A, DCP2, DCTN2, DCTN3, DCTN4, DDIT3, DDIT4, DDR1, DDX17, DDX39B, DDX50, DENND4C, DENND5A, DGUOK, DHCR7, DHTKD1, DHX32, DIABLO, DIAPH1, DIAPH3, DLG5, DLK1, DMTF1,
DMXL1, DNAJB9, DNAJC1, DNAJC3, DNAJC6, DNASE1L1, DOCK11, DOK3, DONSON, DRAM2, DSCR8, DSG2, DSTN, DUSP1, DUSP13B, DUSP3, DUSP8, DYNC1I2, DYNC1LI2, DYNLRB1, DYNLT1, DYRK1A, E2F7, EBP, ECH1,
ECPAS, EDEM1, EEF1A1, EEF1A1P9, EEF1A2, EEF1B2, EEF1D, EEF1G, EEF2, EGR1, EIF1, EIF1B, EIF2A, EIF2AK1, EIF2AK3, EIF2S2, EIF2S3, EIF3E, EIF3F, EIF3H, EIF3K, EIF3L, EIF4B, ELAPOR2, ELF4,
ELK1, ELOVL5, ELOVL7, ENSA, ENTPD4, EPAS1, EPB41, EPB41L4A-AS1, EPHB6, EPRS1, EPS15, ERBIN, ERCC1, ERG28, ERGIC3, ERLEC1, ERP29, ERP44, ERRFI1, ESYT1, ESYT2, EXOC4, EXOC5, EZH2, EZR,
F11R, FAF1, FAF2, FAM107B, FAM114A1, FAM13A, FAM20B, FAM53C, FAM8A1, FANCI, FAXDC2, FBXL13, FBXL16, FBXL20, FCGR2A, FCGR2C, FDFT1, FDPS, FEZ2, FHL2, FHL3, FILIP1L, FLJ44342, FLJ45445, FLNA,
FLNC, FLOT1, FNDC3A, FNDC3B, FNTA, FOXN2, FOXO3, FTH1, FTH1P5, FTL, FXR1, GAB2, GABARAP, GABARAPL2, GABARAPL3, GABRE, GADD45A, GALE, GAPDH, GARS1, GAS5, GATAD1, GBP2, GCC2, GDA,
GDF15, GDI1, GDI2, GFPT1, GGNBP2, GGPS1, GLB1, GMFG, GMPS, GNA13, GNAS, GNB2, GOLGA2, GOLGA5, GOLGA8A, GOLGA8B, GOLGB1, GOLM2, GOLPH3L, GOLT1B, GORASP2, GOT1, GPAT3, GPBP1, GPD1L,
GPRC5C, GPSM3, GPX4, GPX8, GRB10, GRHL1, GRN, GRPEL2, GSN, GTF2B, GTPBP2, GYPA, GYPB, GYPC, GYPE, H1-10, H28915, H2AC25, H3P6, HAPSTR1, HAUS4, HAX1, HBE1, HBG2, HBP1,
HBZ, HDAC5, HDHD2, HDLBP, HECA, HEPACAM2, HEPH, HERC2P9, HERPUD1, HEXB, HEY1, HIC2, HINT2, HIPK2, HIPK3, HJURP, HMGB2, HMGCL, HMGCR, HMGCS1, HMGN2, HMMR, HNRNPA1, HNRNPA1P10, HP1BP3,
HPCAL1, HS1BP3, HSD17B11, HSD17B12, HSD17B4, HSD17B7, HSP90B1, HSPA13, HSPA5, HSPG2, HUWE1, HYOU1, IAH1, IARS1, IDH1, IDH2, IDI1, IER2, IER3, IER5, IFIT3, IFNGR1, IFRD1, IFT20, IGBP1,
IGF1, IGF2R, IL6ST, ILK, IMMT, INAFM1, ING3, INHBE, INSIG1, IPO7, IQGAP1, IRAG2, IRF2BP2, IRF2BPL, IRS2, ISG15, ISYNA1, ITGA2B, ITGA5, ITGAV, ITGB1, ITGB3BP, ITM2B, JAK1, JARID2,
JMJD1C, JMJD6, JUN, JUND, JUP, KBTBD2, KBTBD8, KCMF1, KCTD20, KCTD7, KCTD9, KDELR1, KDELR2, KDELR3, KDM3A, KDM4B, KEL, KHDC4, KHNYN, KIAA0232, KIF2A, KIF2C, KIF5B, KIZ, KLF10,
KLF11, KLF6, KLHDC10, KLHDC2, KLHDC8B, KLHL2, KLHL24, KMT2C, KMT2E, KNTC1, KPNB1, KRCC1, KRT10, KRT18, KRT19, KRT8, KSR1, LACTB2, LAMP2, LAPTM4A, LAPTM4B, LAPTM5, LASP1, LDHA, LEPROT,
LETMD1, LGALS1, LGALS8, LIMS1, LINC01000, LMAN1, LMBRD1, LMBRD2, LMNA, LMO4, LNPK, LNX1, LOC100130938, LOC100131564, LOC100507039, LOC100507619, LOC100510546, LOC100510649, LOC340340, LOC389831, LOC541471, LOC81691, LOC91548, LONP1, LONRF3,
LPIN1, LPIN2, LRP12, LRRC42, LRRC8B, LRRC8D, LRRFIP1, LSS, LTAP1, LTBP1, LUC7L3, LUZP6, LVRN, LY6E, LYL1, LYPLAL1, LYRM1, LYSMD2, LYSMD3, MAD2L2, MAFF, MAFG, MAGT1, MALAT1, MAN1A1,
MAN2A1, MAN2A2, MANBA, MANF, MAP1B, MAP1LC3B, MAPK1, MAPK6, MAPKAPK2, MAPRE1, MARCHF3, MARCHF6, MARK4, MARS1, MBD4, MBNL2, MBOAT2, MCFD2, MCL1, MDM4, MED10, MED13, MED15, MED8, MEF2A,
MEG3, MELK, METTL23, METTL9, MEX3B, MFGE8, MGAT5, MIB1, MICA, MICAL2, MICB, MIMS2, MIR21, MKNK1, MKNK2, MKRN1, MLH1, MLXIP, MMAB, MMD, MMUT, MND1, MOB1B, MON1B, MORF4L2,
MRAP2, MRC2, MRPS6, MS4A3, MS4A4A, MSMO1, MT-ATP6, MT-CO1, MT-CO2, MT-ND2, MTCL1, MTHFD1L, MTHFD2, MTHFR, MVD, MXRA7, MYDGF, MYL12A, MYL12B, MYL6, MYL6B, MYLIP, MYO19, MYO1D, MZT1,
N21475, NAA38, NABP1, NACA, NAMPT, NAP1L1, NARS1, NBAS, NBR1, NCAPG, NCAPG2, NCOA3, NCOA4, NCOA7, NCOR2, NDC80, NDFIP2, NDRG1, NDRG2, NDUFB5, NEAT1, NEK7, NEMP1, NES, NEU1,
NFAT5, NFE2L1, NFE2L2, NFE4, NFIL3, NFKBIA, NIBAN1, NIPBL, NIT1, NMD3, NNMT, NOA1, NONO, NOP53, NORAD, NOSTRIN, NPC1, NPC2, NR2C2, NR2F2, NR3C1, NRBF2, NRDC, NSD3, NSL1,
NT5C3A, NTS, NUB1, NUCB1, NUCKS1, NUDT4, NUDT4B, OARD1, OAZ1, OCIAD1, OGA, OGT, OIP5-AS1, OPHN1, OPN3, OPTN, OR51B4, OR51B5, ORAI3, ORC4, OS9, OSBP, OSBPL6, OSBPL8, OSTC,
OXR1, P3H1, P4HA1, P4HA2, P4HB, PABPC1, PABPC1L, PABPC3, PACSIN2, PAIP2, PAN2, PANK3, PAPSS1, PARD3, PARP6, PCBP2, PCGF5, PCK2, PCLAF, PCM1, PCMTD1, PCNP, PDCD4, PDCD6IP, PDGFA,
PDIA4, PDIA5, PDIA6, PDK1, PDLIM1, PDXDC1, PEA15, PELI1, PELI2, PFKFB4, PFKP, PGD, PGK1, PGM3, PHC2, PHF1, PHGDH, PHLDA1, PHTF2, PI4K2A, PI4KA, PI4KAP1, PICALM, PIGC, PIGP,
PIK3AP1, PIK3C3, PIK3CB, PIM1, PIR, PJA2, PKIB, PLAGL1, PLCD1, PLD3, PLEKHF2, PLIN2, PLIN3, PLP2, PLRG1, PLSCR1, PMAIP1, PMPCB, PNISR, PNPLA8, PNRC1, POLR1D, POT1, PPA2, PPARD,
PPIA, PPIB, PPIC, PPIL3, PPP1R12A, PPP1R14C, PPP1R15A, PPP1R15B, PPP1R16B, PPP2CB, PPP3CA, PPP3CB, PRAME, PRIM1, PRKAB1, PRKAR1A, PRKCA, PRKCI, PRMT2, PRR11, PRRC1, PRSS2, PSAP, PSAT1, PSIP1,
PSMD10, PSMD4, PSME4, PSPH, PTAR1, PTBP3, PTPN12, PTPRC, PTPRF, PTPRH, PTPRO, PTTG1IP, PUM2, PVT1, PYCR1, PYCR2, QKI, QNG1, QPRT, R3HDM2, R3HDM4, R92925, RAB11FIP1, RAB13, RAB1A,
RAB27A, RAB3GAP1, RAB5A, RAB5B, RAB6C, RABAC1, RABGAP1L, RAC2, RACK1, RAD21, RAD23A, RAD23B, RAD51AP1, RALA, RANBP9, RAP1A, RAPGEF2, RASA1, RASA4, RB1CC1, RBCK1, RBL2, RBM33, RBM5, RBM7,
RBMX, RCAN1, RCOR1, RECQL, RELL1, REPS1, RFFL, RGL2, RGS10, RHEB, RHOB, RHOC, RHOQ, RICTOR, RIOK3, RIT1, RLIM, RMC1, RMI2, RNASET2, RNF10, RNF11, RNF146, RNF168, RNF181,
RNF187, RNF19A, RNF41, RNF6, RNMT, ROCK1, RPA3, RPL10A, RPL11, RPL12, RPL13, RPL13A, RPL13AP5, RPL14, RPL15, RPL17, RPL18, RPL18AP3, RPL19, RPL21, RPL22, RPL23A, RPL24, RPL27, RPL27A,
RPL28, RPL29, RPL3, RPL30, RPL31, RPL32, RPL34, RPL35, RPL35A, RPL36A, RPL37, RPL37A, RPL38, RPL39, RPL4, RPL41, RPL5, RPL6, RPL7, RPL7A, RPL8, RPL9, RPLP0, RPLP0P6, RPLP1,
RPLP2, RPN2, RPS10, RPS11, RPS12, RPS13, RPS14, RPS14P3, RPS15A, RPS16, RPS17, RPS18, RPS19, RPS2, RPS20, RPS21, RPS23, RPS24, RPS27, RPS27A, RPS28, RPS29, RPS3, RPS3A, RPS4X,
RPS5, RPS6, RPS6KC1, RPS7, RPS9, RPSA, RRAGC, RSL24D1, RSRC2, RSRP1, RTCA, RTN2, RTN3, RTN4, RUSC1-AS1, RUSF1, RYBP, SACK1A, SAMD4A, SAMSN1, SARAF, SARS1, SAT1, SC5D, SCD,
SCG3, SCYL2, SDCBP, SDF2L1, SDHA, SDHAP1, SEC11A, SEC13, SEC14L1, SEC16A, SEC23B, SEC24A, SEC24B, SEC24C, SEC24D, SEC31A, SEC61A1, SEC61G, SEC63, SEL1L, SEL1L3, SELENOK, SELENOS, SEM1, SEMA4C,
SEPTIN5, SEPTIN7, SEPTIN9, SERF2, SERINC1, SERINC3, SERP1, SESN2, SETD5, SF3B1, SGK1, SH2B3, SH3BGRL3, SH3GLB1, SH3KBP1, SH3TC1, SHC1, SHMT2, SKA1, SKAP2, SLC12A6, SLC17A5, SLC1A4, SLC1A5, SLC20A1,
SLC25A1, SLC25A24, SLC25A3, SLC25A37, SLC25A40, SLC25A5, SLC25A6, SLC2A14, SLC2A3, SLC31A1, SLC35B3, SLC35E2B, SLC38A1, SLC38A2, SLC3A2, SLC5A3, SLC67A1, SLC6A10P, SLC6A8, SLC7A1, SLC7A11, SLC7A5, SLC9D1, SLU7, SMAD2,
SMAD6, SMAP1, SMC1A, SMC4, SMCO4, SMIM19, SMYD3, SNAP23, SND1, SNHG29, SNHG32, SNHG5, SNHG6, SNX2, SNX5, SNX9, SOCS2, SP1, SPAG9, SPATS2L, SPG11, SPPL2A, SPSB3, SPTBN1, SQLE,
SQSTM1, SRA1, SRGAP2C, SRGN, SRP68, SRP72, SSR1, SSR2, SSR3, ST6GALNAC1, STAG2, STAMBP, STARD3NL, STARD4, STAT3, STAT5B, STAU1, STIL, STK17A, STK24, STK40, STRN, STRN3, STT3B, STX16,
STX2, STX3, STXBP2, SUCO, SUN1, SURF4, SYF2, SYTL1, SYVN1, TAB3, TACC1, TADA3, TANK, TAOK1, TAPT1, TARS1, TATDN1, TAX1BP1, TAX1BP3, TBC1D15, TBL1XR1, TBPL1, TCEA1, TCEAL8, TCEAL9,
TCF7, TERF2IP, TES, TFDP2, TFE3, TFG, TFPI, TFRC, THUMPD3-AS1, TIAL1, TJP1, TJP2, TK1, TM2D1, TM6SF1, TMBIM1, TMBIM4, TMBIM6, TMC6, TMED10, TMED2, TMED4, TMED9, TMEM106B, TMEM116,
TMEM135, TMEM158, TMEM161B, TMEM163, TMEM167A, TMEM209, TMEM214, TMEM258, TMEM263, TMEM41B, TMEM43, TMEM50A, TMEM59, TMEM60, TMEM65, TMEM87B, TMEM97, TMEM98, TMOD1, TMSB10, TMSB4XP8, TNFRSF10B, TNIK, TNIP1, TNNT1,
TNPO3, TOMM20, TOP2A, TP53BP1, TP53INP1, TPM4, TPP1, TPR, TPT1, TRAM1, TRAPPC8, TRBC1, TRBV27, TRIB1, TRIB3, TRIM11, TRIM24, TRIM25, TRIM5, TRIP12, TSC22D1, TSEN15, TSG101, TSPAN13, TTC17,
TTC3, TTK, TTLL3, TUBA1A, TUBA1C, TUBB2A, TUBB2B, TUBE1, TUG1, TXNDC12, TXNIP, TXNRD1, UBA52, UBAC1, UBALD2, UBB, UBC, UBE2B, UBE2D3, UBE2E1, UBE2F, UBE2H, UBE2R2, UBN2, UBR4,
UBR5, UBXN4, UBXN6, UCP2, UFM1, UGP2, UQCRB, UQCRH, USO1, USP1, USP11, VAMP4, VAMP7, VAPA, VAPB, VCL, VEGFA, VIM, VMA22, VPS25, VPS26C, VPS28, VPS37C, VPS41, VPS51,
VRK2, VWA5A, W87688, WAC, WARS1, WASF2, WASHC3, WASL, WBP2, WDFY1, WDR1, WDR26, WDR45, WEE1, WIPI1, WIPI2, WSB1, WSB2, XBP1, XIAP, XIRP1, XIST, XK, XPNPEP1, XPOT,
XPR1, YARS1, YIF1B, YIPF3, YIPF5, YIPF6, YME1L1, YOD1, YPEL3, YPEL5, YTHDC1, YWHAZ, ZBTB17, ZBTB21, ZBTB34, ZBTB38, ZC3H11A, ZC3H7A, ZCCHC24, ZCCHC7, ZCCHC8, ZCRB1, ZDHHC2, ZFAND1, ZFAND3,
ZFAND5, ZFAND6, ZFAS1, ZFC3H1, ZFP36, ZFP36L1, ZKSCAN1, ZMIZ1, ZMYND8, ZNF138, ZNF273, ZNF274, ZNF277, ZNF280B, ZNF292, ZNF410, ZNF451, ZNF622, ZNF655, ZNF697, ZNF93, ZSWIM6, ZSWIM8, ZYX

Study: GDS3558
